Set: CPC001 HA1E 6H-trichostatin a-10.0
Species: Homo sapiens
Database: Enrichr library LINCS L1000 Chem Pert
Set type: genes differentially expressed after treatment with a drug or compound
Resource: https://clue.io/

Up-regulated or higher (142):
ABHD2, ACLY, ADAMTS7, ADAMTS8, ADCK2, ADRA1A, AGFG2, AKAP7, ALDOA, ALG12, ANAPC5, ANKRD12, ANXA11, AOX1, AP1S1, AP2B1, APAF1, APBA1, APLNR, APLP1, APMAP, APOA1, APOE, APOOL, ARMC6,
ARSD, ATAD2, ATP5PF, ATP6V0A2, ATXN2L, AURKA, AURKB, BABAM2, BAX, BBIP1, BCL6, BNIP3, BTF3P11, C6orf120, CAPG, CCDC144A, CD163, CDC14A, CDC14B, CDS2, CFH, CHRDL1, CLCNKB, CLEC1B, CNOT3,
CNOT8, COCH, COL18A1, COPS7B, COPS8, CPNE6, CUL4B, CYP1A2, CYP2R1, DAPK1, DDX52, DHRS12, DIMT1, DPT, DTNB, EIF3A, ENDOU, ENPP1, ETAA1, ETF1, FAM182B, FASTKD5, FERMT2, FUT1, FZD9,
GADD45A, GAL, GHR, GNA15, GNAI3, GP9, GUCY1B1, HEG1, HIGD1B, HLA-DRA, HNRNPH2, HSPH1, IFT81, IGHM, IL22RA1, IMPG1, INTS3, ITCH, ITFG1, KAT2B, KCNA10, KCNA2, KDM6A, KIF17, KIF18A,
KIR3DL1, KIR3DX1, KLHL26, KRT5, LARP1, LHFPL6, MAP2K2, MEIS3P1, MTERF3, MTMR7, NBR1, NCR3, NOTCH1, NPEPL1, NPM1, NR4A3, NRG1, NRSN2, NRTN, NUDCD3, PEA15, PIGF, PLEKHH3, PLS1, POGLUT2,
PON1, PROS1, PSEN1, QTGAL, REEP4, RETREG2, SHTN1, TAF7L, TAF9B, TCP10L3, TCP11L1, TEDC2, TGFBR2, TRIM2, UBE2C, WASHC3, ZNF586

Down-regulated or lower (103):
- AASDHPPT (aminoadipate-semialdehyde dehydrogenase-phosphopantetheinyl transferase)
- ACO1 (aconitase 1)
- ACTR2 (actin related protein 2)
- ADCY2 (adenylate cyclase 2)
- ADD3 (adducin 3)
- ADGRE3 (adhesion G protein-coupled receptor E3)
- ADM (adrenomedullin)
- AIMP2 (aminoacyl tRNA synthetase complex interacting multifunctional protein 2)
- ALX3 (ALX homeobox 3)
- AP3D1 (adaptor related protein complex 3 subunit delta 1)
- ARID5B (AT-rich interaction domain 5B)
- ARL3 (ARF like GTPase 3)
- ASGR1 (asialoglycoprotein receptor 1)
- ATP2A3 (ATPase sarcoplasmic/endoplasmic reticulum Ca2+ transporting 3)
- ATP6V0E1 (ATPase H+ transporting V0 subunit e1)
- B3GALT1 (beta-1,3-galactosyltransferase 1)
- BABAM2 (BRISC and BRCA1 A complex member 2)
- BAHCC1 (BAH domain and coiled-coil containing 1)
- BCLAF1 (BCL2 associated transcription factor 1)
- BCR (BCR activator of RhoGEF and GTPase)
- BICD2 (BICD cargo adaptor 2)
- BIN1 (bridging integrator 1)
- BOP1 (BOP1 ribosomal biogenesis factor)
- BRD4 (bromodomain containing 4)
- C2 (complement C2)
- C2CD2 (C2 calcium dependent domain containing 2)
- C3 (complement C3)
- CALB2 (calbindin 2)
- CALM1 (calmodulin 1)
- CALML5 (calmodulin like 5)
- CASP3 (caspase 3)
- CCL18 (C-C motif chemokine ligand 18)
- CCL5 (C-C motif chemokine ligand 5)
- CD28 (CD28 molecule)
- CDKN1C (cyclin dependent kinase inhibitor 1C)
- CHD7 (chromodomain helicase DNA binding protein 7)
- CISD1 (CDGSH iron sulfur domain 1)
- CLDN7 (claudin 7)
- CLEC4M (C-type lectin domain family 4 member M)
- CRHR2 (corticotropin releasing hormone receptor 2)
- CTNND1 (catenin delta 1)
- CYP1A1 (cytochrome P450 family 1 subfamily A member 1)
- DAXX (death domain associated protein)
- DDX3X (DEAD-box helicase 3 X-linked)
- DHX34 (DExH-box helicase 34)
- DMAC2L (distal membrane arm assembly component 2 like)
- DOK4 (docking protein 4)
- DTNA (dystrobrevin alpha)
- EHMT1 (euchromatic histone lysine methyltransferase 1)
- EIF3M (eukaryotic translation initiation factor 3 subunit M)
- EIF4A1 (eukaryotic translation initiation factor 4A1)
- EIF5B (eukaryotic translation initiation factor 5B)
- EPB41L2 (erythrocyte membrane protein band 4.1 like 2)
- EPHB1 (EPH receptor B1)
- FAIM (Fas apoptotic inhibitory molecule)
- FDFT1 (farnesyl-diphosphate farnesyltransferase 1)
- GAA (alpha glucosidase)
- GABRB3 (gamma-aminobutyric acid type A receptor subunit beta3)
- GAPDH (glyceraldehyde-3-phosphate dehydrogenase)
- GET1 (guided entry of tail-anchored proteins factor 1)
- GMIP (GEM interacting protein)
- GNPDA1 (glucosamine-6-phosphate deaminase 1)
- GUF1 (GTP binding elongation factor GUF1)
- H2AC8 (H2A clustered histone 8)
- HAVCR1 (hepatitis A virus cellular receptor 1)
- HLA-DMA (major histocompatibility complex, class II, DM alpha)
- HRC (histidine rich calcium binding protein)
- IPO9 (importin 9)
- ITGA6 (integrin subunit alpha 6)
- JMJD6 (jumonji domain containing 6, arginine demethylase and lysine hydroxylase)
- JPT2 (Jupiter microtubule associated homolog 2)
- KDELR2 (KDEL endoplasmic reticulum protein retention receptor 2)
- KHDC4 (KH domain containing 4, pre-mRNA splicing factor)
- KNG1 (kininogen 1)
- KXD1 (KxDL motif containing 1)
- LOC1720
- LPCAT4 (lysophosphatidylcholine acyltransferase 4)
- LYRM1 (LYR motif containing 1)
- MAPKAPK2 (MAPK activated protein kinase 2)
- MNAT1 (MNAT1 component of CDK activating kinase)
- NOSIP (nitric oxide synthase interacting protein)
- NTRK2 (neurotrophic receptor tyrosine kinase 2)
- NUS1P3 (NUS1 pseudogene 3)
- PRKAR1B (protein kinase cAMP-dependent type I regulatory subunit beta)
- PTGES (prostaglandin E synthase)
- PTPN1 (protein tyrosine phosphatase non-receptor type 1)
- RAC2 (Rac family small GTPase 2)
- RECK (reversion inducing cysteine rich protein with kazal motifs)
- RFC2 (replication factor C subunit 2)
- RGS2 (regulator of G protein signaling 2)
- SATB1 (SATB homeobox 1)
- SH3BP5 (SH3 domain binding protein 5)
- SMNDC1 (survival motor neuron domain containing 1)
- ST7 (suppression of tumorigenicity 7)
- STX4 (syntaxin 4)
- TCERG1 (transcription elongation regulator 1)
- TMCO1 (transmembrane and coiled-coil domains 1)
- TP53BP1 (tumor protein p53 binding protein 1)
- TSKU (tsukushi, small leucine rich proteoglycan)
- TSPAN4 (tetraspanin 4)
- TUBB6 (tubulin beta 6 class V)
- VPS72 (vacuolar protein sorting 72 homolog)
- ZNF10 (zinc finger protein 10)
